Set: IQ 1_NCI-H596
Species: Homo sapiens
Database: Harmonizome dataset Tahoe Therapeutics Tahoe 100M Perturbation Atlas
Description: IQ 1 perturbation in NCI-H596 cell line (Tahoe Therapeutics)
Set type: drug perturbation
Association: gene-drug perturbation associations by differential expression of gene following drug perturbation
Measurement: gene expression by RNA-seq

Increased expression (39):
GAPDH, NDRG1, CD55, MYO1E, DSCAM, PTMA, EEF2, PTK2, LDHA, GBE1, PSD3, ANXA2, DNAJC3, MYOF, HSP90AB1, MCL1, LMO7, DOCK5, PABPC1, SQSTM1, ANKRD11, SERPINE1, RAP1B, FTH1, SLTM,
ASPH, CDH13, HSP90AA1, TTC3, RAB1A, MAP7, GOLGB1, TRIO, PDE4D, CRIM1, P4HB, RORA, ABLIM1, RABGEF1

Decreased expression (50):
TMSB10 VIM OGA ELL2 DST MMAB CANX PDE3A NFAT5 CNOT2 RPL35A MT2A THSD4 WSB1 EIF1 EFNA5 EXT1 MBNL1 IGFBP3 COL6A3 FN1 SAMD4A PLOD2 NAMPT UACA
CD44 TMSB4X INHBA FTL RTN4 LMNA HSPA5 DPP10 LIMS1 RPL12 B2M RPLP0 MAML3 PKM EGFR SMYD3 HMGA2 TPT1 AKAP12 FNDC3B RPS17 NALF1 PITPNC1 HSP90B1 ERO1A
